Set: BCOR VR human GSE30442 sample 2106
Species: Homo sapiens
Database: Enrichr library Gene Perturbations from GEO
Study: GSE30442
Set type: genes differentially expressed after knockdown, knockout, mutation or overexpression of the named gene
Resource: http://www.ncbi.nlm.nih.gov/geo/

Up-regulated or higher (231):
WIF1, DUSP15, TIGD3, APP, BAG3, ECI1, ZNF521, MAMLD1, MELTF, H1-0, CRYBG3, MIR210HG, MAMDC2, PTGER4, HDGFL3, FNBP1L, RNF182, PHACTR2, ICAM4, GLIS2, NICOL1, SMAD1, KLHDC8B, ABCC13, SPRY2,
CCND2, NTNG2, FHL1, CDH4, MPPED2, TSPAN4, FKBP1B, ASAP2, FOXC1, F2RL1, CAV2, FAM171A1, SETD7, TRBV27, SCRN1, DLK1, ITM2C, SMCO4, LOC100505976, MYO5C, NFATC1, PRAME, BNIP3, DLX1, NME7,
IGF1R, FAM171B, WASF1, SLC16A1, PRTN3, NEGR1, NFIL3, ARHGAP21, BEND4, KBTBD11, CD99, PROS1, PXDN, P2RX5, MAP3K7CL, DYNLT5, RNF175, CXCL3, TMOD1, NRGN, EPS8, S100A16, NPTX2, MAFF, PLAGL1,
C17orf58, FKBP5, HOXA7, CD14, CD70, PTPRM, TRIM7, EMILIN1, DBNDD2, BAALC, CAMK1D, UBE2E2, PLSCR4, TMEM158, OTULINL, P2RY8, AK5, GADD45A, TUBG2, CLU, PDLIM1, LINC00963, NIBAN1, LOC100510495, SMIM10,
CAV1, TMEM255A, PROM1, ICAM2, ABHD17C, CPT1A, ZBED5-AS1, CACNA2D4, FAM30A, FBN2, HOXA10, KIF26A, SPP1, KCNA3, CAPSL, RHOBTB3, CYFIP1, HSPB1, SCHIP1, SLC29A1, GAD1, TSPAN33, NPR3, IGF2, CMTM5,
ACVR2A, NACC2, NKX2-3, CDH9, CETP, HTRA4, ESAM, PLS1, SPARC, TRH, FZD3, PF4, CFD, CXXC5, ACVR1, FAM89A, CCL3, CKB, RNF150, DDIT4, SERPINE2, BAMBI, LSM6, LOC100506851, LINC00865,
ANKRD20A9P, IER5L, SRPX, CLEC1B, NPDC1, UST, AK4, SIMC1, HOMER3, NOG, HOXA5, CMTM8, PF4V1, ID1, AR, NRXN2, ASS1, GSTZ1, FRMD6, TRIM58, F13A1, LAPTM4B, DLL1, NBL1, HDAC10,
CD81, MGAT4B, CCND1, SMAP1, CTSA, TLCD3A, CD151, DNTT, MLC1, STK32C, FSCN1, LOC100505956, BMPR2, ZNF827, LOC100507455, GUCY1B1, EGFL7, TUSC1, PPBP, SESTD1, IRF2BPL, CRIM1, BMP2, PLEKHA1, TM6SF1,
ATP1B1, CBFA2T3, MAP3K20, HSBP1L1, HBG2, SLCO5A1, BCAT1, DPEP3, LOC100133583, UBASH3B, MT1F, ST6GALNAC2, CDKN1C, TSHZ3, HOXA9, TDRD9, LOC100505971, LOC100288911, GULP1, BEND7, HSPA1B, PRKAG2-AS1, MT1H, LOC100132891, SPAG6,
MT1E, TNFRSF11A, HLA-DQB1, FLJ46875, PLS3, FAM169A

Down-regulated or lower (369):
ACKR3, ACP5, ADAM1A, ADAMDEC1, ADCY10P1, ADRB2, AHR, AKR1C3, ALAS1, ALDH1A3, ALOX5AP, ANKRD13C, ANKRD22, ANXA1, ANXA3, AOAH, APOBEC3A, ARHGAP11A, ARMCX1, ARRDC4, ATAD2, BABAM2-AS1, BASP1, BEX2, BEX4,
BTNL8, BUB1B, C1QC, C4orf46, C5AR1, C9orf43, CA3, CA4, CAMP, CARD16, CAVIN3, CCDC146, CCDC15, CCDC183, CCL2, CCL23, CCL5, CCL7, CCNA1, CCR1, CD163, CD177, CD2, CD24, CD33,
CD8A, CDK17, CEACAM1, CEACAM8, CELF6, CES1, CFH, CFHR1, CHI3L1, CHIT1, CHUK, CLEC11A, CLEC4D, CLEC5A, CLGN, CLIC2, CMPK2, CMTM2, COL4A5, CPA3, CPVL, CRISP2, CRISP3, CRNDE, CRTAM,
CRY1, CRYBB2, CRYGD, CSF2RB, CSTA, CT45A1, CT45A3, CTH, CTHRC1, CTSG, CXCL12, CXCL6, CXCR2, CXorf65, CYAT1, CYP1B1, CYP4F3, CYP51A1, CYSLTR1, CYSTM1, CYTL1, DAPL1, DDIAS, DDIT4L, DDX43,
DEFB1, DLEU2, DPPA4, DPY19L2P2, DSC2, DTL, EGR1, EGR2, EID2B, EIF5A2, EPCAM, EPHA1-AS1, EPSTI1, EPX, ESCO1, ETS2, FBXO8, FCAR, FCGR2B, FCGR3A, FCGR3B, FFAR2, FGFBP2, FGL2, FLJ32255,
FOS, FOSB, FRMD3, G0S2, GALM, GBP5, GCSAML, GJB6, GNAI1, GNLY, GPR183, GPR84, GTSF1, GYPA, GZMA, GZMB, GZMH, GZMK, H1-2, H2AC16, H2AC6, H2AC7, H2BC21, H2BC4, H3C10,
HAL, HBM, HCAR3, HERC2P3, HES4, HINT3, HMMR, HOXB3, HSH2D, IFI44L, IFI6, IFIT1, IFIT3, IFNG, IGHG2, IGHG3, IGK, IGKV1-5, IGKV1D-8, IGKV1OR2-108, IGKV3D-15, IGKV4-1, IGLL1, IGLL3P, IGLV1-36,
IGSF6, IL10, IL18R1, IL18RAP, IL1B, IL1R2, IL1RN, IL32, IL40, IPCEF1, IRF7, IRX5, ITGA4, ITGB2-AS1, ITK, IVNS1ABP, JAML, JCHAIN, KCTD12, KIF18A, KIF21B, KIFBP, KLF4, KLF5, KLRC1,
KRT23, LANCL3, LCN2, LGALS3BP, LILRB2, LINC00115, LINC00960, LINC00996, LINC01215, LOC100128737, LOC100134822, LOC100288693, LOC100289049, LOC100506979, LOC100509703, LOC100510692, LOC200772, LOC202025, LOC285957, LOC643072, LOXL1, LPAR4, LPL, LPXN, LRRK2,
LST1, LTF, LUM, MAFB, MASTL, MCEMP1, MECOM, MEIS1, MEIS3P1, MGAM, MINPP1, MIR155HG, MIR22HG, MLF1, MLKL, MMP8, MMP9, MNDA, MNS1, MORF4L2, MPEG1, MS4A3, MTARC2, MX1, MX2,
MYO1G, NAP1L3, NAP1L5, NCF1, NCF1C, NCF4, NDN, NDUFV2-AS1, NEIL3, NME8, NMU, NOD2, NRBP2, NRIP3, NUF2, NXF3, OAS1, OAS3, OASL, OLFM4, OLFML3, OLR1, OPN3, ORM1, OSR2,
PADI4, PALM2AKAP2, PBK, PCAT18, PDZK1IP1, PGLYRP1, PHACTR1, PIERCE2, PIGA, PILRA, PILRB, PKP2, PLEKHG4, PPIL4, PPRC1, PRC1, PRG2, PRG3, PROK2, PRRG1, PSMD12, PTAFR, PTBP2, PTH2R, PTPN20,
RAB27B, RASGEF1A, RBM11, REM2, RETN, RHOBTB1, RHOU, RNASE6, RRAS2, RSAD2, RUMY4, S100A12, SAGE1, SDC2, SELL, SERPING1, SIGLEC10, SIGLEC5, SKIDA1, SLC25A21, SLC26A11, SLC45A4, SMC4, SPARCL1, SPAST,
SPINK2, SPOCK1, STXBP5, SUPT16H, SVOPL, SYT1, TAGAP, TANK, TBC1D8, TCEAL2, TCEAL9, TCN1, TET2, TFF3, THBD, THBS1, TLR1, TMCC3, TMEM200A, TMEM71, TMSB15A, TNFAIP6, TNFSF10, TNNT1, TOM1L1,
TOX2, TP53INP2, TRMT6, TSPYL5, TXLNGY, UGCG, USP32P2, VCAM1, VCAN, WASIR1, WDR47, WLS, XCL2, YAE1, ZC3H12D, ZNF165, ZNF304, ZNF600, ZNF883
